TYK2
Homo sapiens, Harmonizome dataset CM4AI KOLF21J CRISPRi Gene Perturbation Atlas

tyrosine kinase 2. This gene encodes a member of the tyrosine kinase and, more specifically, the Janus kinases (JAKs) protein families. This protein associates with the cytoplasmic domain of type I and type II cytokine receptors and promulgate cytokine signals by phosphorylating receptor subunits. It is also component of both the type I and type III interferon signaling pathways. As such, it may play a role in anti-viral immunity. A mutation in this gene has been associated with hyperimmunoglobulin E syndrome (HIES) - a primary immunodeficiency characterized by elevated serum immunoglobulin E. [provided by RefSeq, Jul 2008] (NCBI Entrez Gene Database, 7297)

Set type: gene perturbation
Association: gene-gene perturbation associations by differential expression of gene A following perturbation of gene B
Measurement: gene expression by RNA-seq

Increased expression (225):
TNFSF10, CD27, CD1D, SLC34A1, TMEM156, IFIT1B, CSRP3, LRRC63, F5, PCDHGA4, EVPLL, TRPV6, NXPE1, MAGEB17, CCDC9B, NEUROD4, GIPC3, ASXL3, NR4A3, AADACL4, SLC6A4, MAP3K7CL, LIPN, OR2AG1, KCNJ9,
PNMA5, ASPDH, NDST4, TSGA13, DUXB, SLC46A2, TEX13B, CD19, KLHL30, PDYN, ADAM33, SLC9C2, CHRNB3, ITIH1, HIC1, TDO2, GAD2, TPRX1, TWIST1, OR5A2, HMX1, PTGS2, SLC39A12, KIAA2012, RLN1,
NEUROG3, TCP11, PTK6, BFSP2, ATOH1, TRPC5OS, ABRA, TEKTL1, TCERG1L, ELOVL3, STX11, MYEOV, TTR, FCMR, AP1G1, LY6H, HNF1B, SPEM1, HTRA4, MYH1, EXOC1L, H3-7, CFAP97D1, RNF227, CPLANE2,
H3-5, EIF2S3B, SFTPA2, ARX, DLK1, PRG4, ASIC3, CD79A, IL31RA, IRF7, ARL5C, KLHL38, AVPR1B, SLC35D3, RS1, FABP9, ULBP3, SCRT1, DNASE2B, GPR83, PLEK2, VCX3A, CCR3, PIWIL3, KCNT1,
KLRF2, ADGRG1, TLR1, SOX1, PRR15L, HSD17B13, PTGIR, CYSLTR1, OAZ3, KCNF1, CDH10, EMP1, RSPH10B, EBLN1, MOS, ARHGAP20, TRIM29, OR13A1, WNT2B, PLA2G4E, HS3ST6, FOXP2, PCDHGB2, LRCOL1, IFITM5,
RGCC, KLHL15, CPN2, DKK1, PLA2G5, SFTA2, SYT3, VMO1, LY6G6C, ORM2, BCL2L15, TAGAP, KLK6, TBX1, UTS2B, CALR3, CFAP61, ANKRD55, CLEC9A, VAV1, CHST5, IRX5, MT1G, GRAP2, MMP1,
CD80, PTCRA, ATP6V0D2, NXF3, ANGPTL6, NPC1L1, KCNK15, BANF2, AOC1, ASCL2, ASCL1, ZC3H11B, DCSTAMP, SLC7A4, DCAF8L2, CARD9, POTEI, ZMYND15, PHOX2A, CD200R1, APOA1, EHD2, SSRP1, SLCO5A1, ZFP30,
DOCK2, B3GNT2, SLC14A2, TMEM256, HSD17B12, SDHAF3, TMEM240, PDGFA, B3GNT8, CCDC59, OGFRL1, GOLPH3, GADD45A, RTN4IP1, SIT1, SLC45A4, KDM5A, NT5C1B, BTNL2, FITM2, DESI2, PLEKHG5, SYT4, IRF3, SLC39A6,
EPHA7, CRADD, PXN, ACVR1, PHETA2, ZNF587B, MT2A, PPIL1, FABP5, TRIB2, SH3PXD2B, POLR3H, SPDYE16, TP63, TUSC3, WTAP, ZDHHC11B, SGTB, HNRNPA3, CSNK1E, ZNF438, SUMO3, MGAT5B, USP38, EXOSC9

Decreased expression (85):
TAS2R31, TSNAXIP1, GALR1, ADAP1, PLN, TBKBP1, GABRG1, AP5S1, USP26, SLC6A2, CHRND, RSAD2, UNC13C, CRYGN, PAG1, NWD1, ROM1, CCDC178, GRM6, DNAAF11, CCN1, GPR146, PKD2L1, TBC1D3L, PCP4L1,
GPR12, GDPD3, MESP2, PCDHA11, SFRP5, CLEC4G, ZAR1L, SNX4, CCDC127, CALD1, FMO4, RNF44, SAMD12, CNTN3, TRIM36, KLHDC8A, ZNF845, CLSTN3, EXOC2, PDGFRL, KMT2A, EPS8, KIFC3, GVQW3, B3GALT4,
PAQR4, CORIN, NCOA1, SWSAP1, TFEB, BAIAP3, PPP1R8, STBD1, KCNJ8, HEY1, ZNF404, TTLL12, TMEM147, TMEM74, MOV10, MTERF4, SNAP25, FBXO31, ZNF627, BRD10, ZNF628, SLC12A1, STAMBPL1, CDC27, GAS2L1,
ZNF410, BACC1, ADORA2B, TP53TG5, MMP28, MYO15A, GLIS1, TMEM121B, FZD3, ROBO2
